# GSE205540 2 V 0 PHLORIDZIN MOUSE

Organism: Mus musculus
Source: Enrichr library RummaGEO DrugPerturbations 2025
Set type: genes differentially expressed after treatment with a drug or compound
Resource: https://rummageo.com/

Up-regulated or higher (96):
- Sema3c (sema domain, immunoglobulin domain (Ig), short basic domain, secreted, (semaphorin) 3C)
- Trim35 (tripartite motif-containing 35)
- Adam12 (ADAM metallopeptidase domain 12)
- Tenm4 (teneurin transmembrane protein 4)
- Pamr1 (peptidase domain containing associated with muscle regeneration 1)
- Runx1 (runt related transcription factor 1)
- Itga8 (integrin alpha 8)
- Pla2r1 (phospholipase A2 receptor 1)
- Pdgfra (platelet derived growth factor receptor, alpha polypeptide)
- Pde1b (phosphodiesterase 1B, Ca2+-calmodulin dependent)
- Fbln5 (fibulin 5)
- Sparcl1 (SPARC-like 1)
- Phox2a (paired-like homeobox 2a)
- Plxna4 (plexin A4)
- Arhgap44 (Rho GTPase activating protein 44)
- Mrc2 (mannose receptor, C type 2)
- Ano1 (anoctamin 1, calcium activated chloride channel)
- Gpm6a (glycoprotein m6a)
- Rgs21 (regulator of G-protein signalling 21)
- Lrrk2 (leucine-rich repeat kinase 2)
- Svep1 (sushi, von Willebrand factor type A, EGF and pentraxin domain containing 1)
- Atp8a1 (ATPase phospholipid transporting 8A1)
- Palm (paralemmin)
- Dock7 (dedicator of cytokinesis 7)
- Chst11 (carbohydrate sulfotransferase 11)
- Antxr1 (anthrax toxin receptor 1)
- Gls (glutaminase)
- Fabp4 (fatty acid binding protein 4, adipocyte)
- Lum (lumican)
- Dkk3 (dickkopf WNT signaling pathway inhibitor 3)
- Mamdc2 (MAM domain containing 2)
- Pde3a (phosphodiesterase 3A, cGMP inhibited)
- Fndc5 (fibronectin type III domain containing 5)
- Slc9a2 (solute carrier family 9 (sodium/hydrogen exchanger), member 2)
- Col6a1 (collagen, type VI, alpha 1)
- Hip1 (huntingtin interacting protein 1)
- Cpz (carboxypeptidase Z)
- Thbs2 (thrombospondin 2)
- Atp8b2 (ATPase, class I, type 8B, member 2)
- Arhgef17 (Rho guanine nucleotide exchange factor 17)
- Gpr137b (G protein-coupled receptor 137B)
- Clnk (cytokine-dependent hematopoietic cell linker)
- Aebp1 (AE binding protein 1)
- Tead1 (TEA domain family member 1)
- Plekhh2 (pleckstrin homology, MyTH4 and FERM domain containing H2)
- Pygb (brain glycogen phosphorylase)
- Hdgfl3 (HDGF like 3)
- Plaat1 (phospholipase A and acyltransferase 1)
- Sestd1 (SEC14 and spectrin domains 1)
- Itpripl2 (inositol 1,4,5-triphosphate receptor interacting protein-like 2)
- Selenon (selenoprotein N)
- Col4a5 (collagen, type IV, alpha 5)
- Apln (apelin)
- Ltbp3 (latent transforming growth factor beta binding protein 3)
- Slc25a36 (solute carrier family 25, member 36)
- Tmem239 (transmembrane 239)
- Sh3pxd2b (SH3 and PX domains 2B)
- Fam170b (family with sequence similarity 170, member B)
- Megf6 (multiple EGF-like-domains 6)
- Susd2 (sushi domain containing 2)
- Ctsk (cathepsin K)
- Elmo1 (engulfment and cell motility 1)
- Gpr88 (G-protein coupled receptor 88)
- Bicc1 (BicC family RNA binding protein 1)
- Mmp2 (matrix metallopeptidase 2)
- Afap1 (actin filament associated protein 1)
- Adamtsl1 (ADAMTS-like 1)
- Cerk (ceramide kinase)
- Ddr2 (discoidin domain receptor family, member 2)
- Col6a6 (collagen, type VI, alpha 6)
- St8sia4 (ST8 alpha-N-acetyl-neuraminide alpha-2,8-sialyltransferase 4)
- Ly6k (lymphocyte antigen 6 family member K)
- Rbp1 (retinol binding protein 1, cellular)
- Pou6f1 (POU domain, class 6, transcription factor 1)
- VENTX
- Igsf8 (immunoglobulin superfamily, member 8)
- Ahnak (AHNAK nucleoprotein)
- Lpl (lipoprotein lipase)
- Gpsm1 (G-protein signalling modulator 1 (AGS3-like, C. elegans))
- Obsl1 (obscurin-like 1)
- Tnxb (tenascin XB)
- Mxra8 (matrix-remodelling associated 8)
- Plagl1 (pleiomorphic adenoma gene-like 1)
- Sema5a (sema domain, seven thrombospondin repeats (type 1 and type 1-like), transmembrane domain (TM) and short cytoplasmic domain, (semaphorin) 5A)
- Xylt1 (xylosyltransferase 1)
- Ptk7 (PTK7 protein tyrosine kinase 7)
- Sox4 (SRY (sex determining region Y)-box 4)
- Septin6 (septin 6)
- Nck2 (non-catalytic region of tyrosine kinase adaptor protein 2)
- Abcc5 (ATP-binding cassette, sub-family C member 5)
- Col5a2 (collagen, type V, alpha 2)
- Clmp (CXADR-like membrane protein)
- Cbx6 (chromobox 6)
- Man1c1 (mannosidase, alpha, class 1C, member 1)
- Itgb7 (integrin beta 7)
- Tgfb2 (transforming growth factor, beta 2)

Down-regulated or lower (39):
- Tyw2 (tRNA wybutosine-synthesizing protein 2)
- Pdia4 (protein disulfide isomerase associated 4)
- Slc39a9 (solute carrier family 39 (zinc transporter), member 9)
- Preb (prolactin regulatory element binding)
- Tenm3 (teneurin transmembrane protein 3)
- Lman1 (lectin, mannose-binding, 1)
- Ufl1 (UFM1 specific ligase 1)
- Sec24d (SEC24 homolog D, COPII coat complex component)
- Pcp4l1 (Purkinje cell protein 4-like 1)
- Npr2 (natriuretic peptide receptor 2)
- Susd4 (sushi domain containing 4)
- Nme3 (NME/NM23 nucleoside diphosphate kinase 3)
- Atg7 (autophagy related 7)
- Kdm5c (lysine demethylase 5C)
- Wipi2 (WD repeat domain, phosphoinositide interacting 2)
- Sec23b (SEC23 homolog B, COPII coat complex component)
- Csrp3 (cysteine and glycine-rich protein 3)
- Spcs2 (signal peptidase complex subunit 2 homolog (S. cerevisiae))
- Mrps5 (mitochondrial ribosomal protein S5)
- Glul (glutamate-ammonia ligase)
- Ptprt (protein tyrosine phosphatase receptor type T)
- Mrpl49 (mitochondrial ribosomal protein L49)
- Slc25a44 (solute carrier family 25, member 44)
- Ap3s2 (adaptor-related protein complex 3, sigma 2 subunit)
- Tmem19 (transmembrane protein 19)
- Srp68 (signal recognition particle 68)
- Tmem248 (transmembrane protein 248)
- Hyou1 (hypoxia up-regulated 1)
- Ppara (peroxisome proliferator activated receptor alpha)
- Ubfd1 (ubiquitin family domain containing 1)
- Ufm1 (ubiquitin-fold modifier 1)
- Ints7 (integrator complex subunit 7)
- Eapp (E2F-associated phosphoprotein)
- Slc39a7 (solute carrier family 39 (zinc transporter), member 7)
- Srm (spermidine synthase)
- Tmed9 (transmembrane p24 trafficking protein 9)
- Fcsk (fucose kinase)
- Mindy1 (MINDY lysine 48 deubiquitinase 1)
- Ces4a (carboxylesterase 4A)

Study: GSE205540
